Adam17 Conditional KO in keratinocytes mouse GSE38830 sample 3100
Mus musculus, Enrichr library Gene Perturbations from GEO

Study: GSE38830
Set type: genes differentially expressed after knockdown, knockout, mutation or overexpression of the named gene
Resource: http://www.ncbi.nlm.nih.gov/geo/

Up-regulated or higher (274):
Tpsab1, Scgb1c1, Cend1, Cyp3a13, Ccl9, Tnnc1, Pappa, Wfdc2, Uchl1, Ankrd2, Stfa2, Lefty2, Sdr16c5, Trem3, Sult6b1, 4933404O12Rik, Lta, Kcnab1, Inpp5j, Mir22hg, Prss30, Myl7, Or1f12, Tescl, Ager,
Isoc2a, Hspb7, Il36a, Or2t6, Chrnb4, Cyp2c29, Cd177, Cx3cl1, Fmo9, Aox3, Ccl2, Cabp1, Upk3bl, Fsd1, Slc5a1, Sele, Klk8, Or4n5, 5830454E08Rik, Taf3, Bglap3, Galnt16, Gm9748, Pcdh8, Cyp2ab1,
Agt, Il9r, Adh4, 4930511J24Rik, Pou5f1, Gadl1, Ctxn3, Cfd, Lce1i, Nr0b2, Tcap, Txndc8, Cyp2d26, Slc2a5, Gpr142, Abhd14b, Adam8, Zbed5-ps, Dynlt2a3, Tmem132e, Leap2, LOC433503, Hc, Scg5, Wfdc12,
Serpinb3c, 1700048C15Rik, Glrx2, Gm19705, Etd, Ppp1r1a, Lce1e, F10, Krt7, Shisa3, Cd8b1, Artn, Cartpt, Slc5a2, Igkv8-19, Krt1, Nxnl1, Bcl2l15, Gm37896, Gm5168, Gsdmc, 2210418O10Rik, Nr1h4, Tmprss4, 1700041B01Rik,
Stkld1, Pcsk2, Stom, Sncb, Wfdc15a, Thrsp, Lcn2, Defb14, Gm10308, Ccnb1ip1, Lrrc2, Cabyr, Mkrn3, Zfp712, Mbl1, A130096G17Rik, Defb34, Acoxl, Mos, Oas1a, Dok5, Apol10a, Hoxa7, Acsm1, Or5p6,
Ces2f, Mesp1, Myl2, Apoc4, Lrrd1, 0610042G04Rik, Cyp2a5, Fbxw18, Rab17, Chrna10, Nmrk2, Rara, Pnlip, Ypel4, Tmem45b, Efcab3, Rph3al, Hpx, Mindy4, Csnk2a2ip, Saa2, Pip, Cyp2f2, Fxyd7, 1700086D15Rik,
Tyro3, Cpne9, 9430027B09Rik, Flg, Nlrp9a, Diras1, Tnfsf10, Fbp2, Pals2, Il25, Il20ra, A230083G16Rik, Ins1, Ccr2, Rgn, Igkv8-16, C4b, Wfdc18, Csrp3, Ubd, C920006O11Rik, Pcp4, Vmn1r220, Serpinb3b, Retn,
St6galnac5, 4933406I18Rik, Rln1, Ccl1, 2310068J16Rik, Ifit1, Zfp759, Chrna1, Rnf186, Dpysl4, Lilrb4a, Inka2, D630039A03Rik, Ccl12, Gm6020, Fam177a, Pglyrp1, H2-M10.4, Tnr, Isoc2b, Hrct1, H2ab1, Hoatz, Epb41l3, Calhm6,
Lrrc26, Xist, Wfdc6a, Chrna9, Ces2g, Sprr2f, Per1, Sfrp1, Chi3l1, Acmsd, Gm10759, Krt2, Klk6, Serpina3b, Lce1h, C3, Cyp2e1, Gm14023, Tfpi2, Igk-V21, Gsdmc2, Krt36, 1700072H12Rik, Ces1f, Lce1f,
Mtnr1b, Siglech, Serpina3n, Ptges, Neu4, Smad9, Chit1, Syce1l, 5830428M24Rik, Serpinb12, Cstdc4, Chil3, Hp, Hoxa2, Deup1, Haus2, Krtap13-20, Kap, Lce1g, Rdh16, D730050B12Rik, Hrnr, Cxcl1, Klf1, H2bc27,
Srd5a3, LOC432500, Ppef1, H60c, Gm5800, Msr1, Sprr2d, Igfn1, 2810038D20Rik, Klk14, Syce1, Ccl20, Bglap, Syt9, Serpina3a, Mucl1, Vmo1, Stfa3, Igkv2-112, Grifin, 4930402D18Rik, Actl11, Mx2, Saa3

Down-regulated or lower (326):
1110002L01Rik, 1700018A04Rik, 1700019E08Rik, 2610027K06Rik, 2900056L01Rik, 3300002I08Rik, 4930502C15Rik, 4930519L02Rik, 4930593A02Rik, Grp, 5830417I10Rik, 6330549D23Rik, 8030431J09Rik, 9630019E01Rik, 9630041G16Rik, A130006I12Rik, A530064D06RIK, A730035I17Rik, A730093L10RIK, Abcb11, Abcd1, Accs, Acot5, Adam3, Adamdec1,
Add2, Adm2, Agpat5, Aknaos, Ang2, Anks4b, Aoc1, Apoe, Apoh, Aqp12, Arhgdig, Armc12, Asic5, Atoh7, Atp12a, Atp2b3, Avp, Awat2, BB217526, BC025446, Bmpr1b, Bpifb6, Bsx, C2cd4b, C87977,
Ca2, Cabcoco1, Cacng6, Cpb1, Ccl28, Ccn5, Ceacam15, Cer1, Ces4a, Cfap299, Cfap53, Cfap90, Cgref1, Chrna4, Cimip3, Cited1, CK137956, Clu, Cmah, Cnn1, Ccr4, Col6a4, Cpn2, Cpz, Creb3l3,
Crip3, Crisp3, Crym, Csn3, Ctse, Ctsw, Cxcr4, Cyp26a1, Cyp2g1, Cyp2r1, Cyp2s1, Cyp3a16, Cysltr2, D430041D05Rik, D930017F01, Ddx3y, Degs2, Dennd6b, Dhrs9, Dio3, Dio3os, Dnmt3l, Dppa3, Dusp2, Dusp6,
Egr1, Eif2s3y, Enc1, Enpp4, Ep300, Fabp9, Fam167a, Fam169b, Fer1l4, Fgf5, Fmr1nb, Foxj1, Fut4, Fxyd4, Gabrp, Gbp4, Gch1, Gm2447, Gm5082, Gm5084, Gng13, Got1l1, Gp5, Gpat2, Gpr176,
Gpr35, Gprc5a, Gpx2, Grem1, Gsdma2, Guca1b, H2AFB1, H2al1m, H2al1n, H2al1o, Hamp2, Hao1, Hbq1a, Hdgfl3, Hgfac, Hrh1, Hs3st3a1, Hsd3b1, Hsd3b5, Hsd3b6, Iffo1, Ifna5, Iqck, Iqsec3, Isl2,
Junb, Kcnj10, Kdm5d, Kera, Klk12, Klk15, Krt26, Krt90, Krtap13-22, Krtap20-21, Krtap4-13, Krtap4-2, Krtap4-7, Krtap9-20, Lce3c, Lcn12, Lgsn, Lrp2, Lrrc15, Ltk, Lypd8l, Mab21l4, Map3k15, Meltf, Mgat3,
Misp, Mroh4, Mslnl, Mup4, Myh7, Naip1, Ngfr, Arc, Noxa1, Nr2f2, Nt5e, Ntn4, Nxpe2, Oacyl, Olr1, Or11h6, Or14j3, Or14j7, Or2av9, Or4c105, Or5b98, Or5k17, Or6c216, Or6p1, Or8g28,
Or9g4, Otog, Otos, Ovgp1, Padi1, Peli3, Phex, Phxr1, Pla2g3, Plb1, Ppp1r3g, Pramel6, Prdm16, Prdm8, Prkcg, Prl3d2, Prm1, Prokr1, Prr9, Prrc1, Psd3, Ptprh, Raet1e, Rbmy, Rflna,
Rgs8, Rhox5, Riok1, Rnd2, Rnf183, Rtkn2, Samd12, Scn9a, Sct, Serpina1b, Serpina1c, Serpina1d, Serpina9, Sft2d1, Sgk2, Sgpp2, Slain1, Slc16a5, Slc16a8, Slc17a1, Slc17a2, Slc1a1, Slc22a13, Slc22a2, Slc22a30,
Slc22a7, Slc23a3, Mup1, Slc25a43, Slc26a2, Slc26a8, Slc30a3, Slc34a2, Slc43a2, Slc49a3, Slc4a1, Slc6a14, Slc7a11, Slc7a8, Slco1a5, Slco1c1, Slco4c1, Slfnlnc, Smox, Snai1, Sowaha, Speer6-ps1, Spinkl, Spns3, Sprr2a1,
Sprr4, Sqor, Srd5a1, Srxn1, Star, Stat4, Sva, Tagln3, Tas2r107, Tcp10b, Tdrd12, Tenm1, Thsd1, Tm4sf4, Tmc5, Tmco5a, Tmem163, Tmem171, Tmem179, Tmprss11e, Tmprss2, Tmprss7, Tnfsf4, Trat1, Trim31,
Trim36, Trpm2, Trpm6, Trpv6, Tspan1, Ttc9b, Ube4b, Upk1b, Uroc1, Vmn2r3, Vmn2r30, Vnn1, Vstm5, Wasf3, Wfikkn1, Xlr3c, Xlr5a, Zbtb7a, Zc3h11d, Zc4h2, Zcchc12, Zfp455, Zfp874a, Zfp97, Zfyve28,
Zmat1
